Gene list: CPC006 HEC108 6H-BRD-K92317137-10.0
Species: Homo sapiens
Database: Enrichr library LINCS L1000 Chem Pert
Set type: genes differentially expressed after treatment with a drug or compound
Resource: https://clue.io/

Up-regulated or higher (48):
ABAT, ABCA1, AKAP8L, ARHGAP35, ARHGEF3, ATAD2, ATP11A, ATP6V0A2, C6orf47, CALM3, CAPN10, CASP6, CCL25, CDHR1, DICER1, DVL1, EP300, EPOR, FBXL12, FN1, FOXJ2, G6PC2, GJB3, GRN, HLF,
HLTF, HSP90B1, JPT2, KLHL21, LAP3, MLLT11, MNAT1, MOG, NEU2, NPRL3, NSDHL, NUDT7, P2RY13, PLCE1, POLD4, PREPL, RHOV, SYNGR3, TCP10L3, TLCD3A, TM2D3, TMEM258, TRIM13

Down-regulated or lower (29):
- AHNAK (AHNAK nucleoprotein)
- AP3S2 (adaptor related protein complex 3 subunit sigma 2)
- BARX2 (BARX homeobox 2)
- BBS4 (Bardet-Biedl syndrome 4)
- BLNK (B cell linker)
- BLOC1S1 (biogenesis of lysosomal organelles complex 1 subunit 1)
- CD7 (CD7 molecule)
- COPB2 (coat protein complex I subunit beta 2)
- CROCCP3 (CROCC pseudogene 3)
- DAG1 (dystroglycan 1)
- DNAH3 (dynein axonemal heavy chain 3)
- DNAH6 (dynein axonemal heavy chain 6)
- GAD1 (glutamate decarboxylase 1)
- GCAT (glycine C-acetyltransferase)
- GNL3L (G protein nucleolar 3 like)
- GRB7 (growth factor receptor bound protein 7)
- HDGFL3 (HDGF like 3)
- HESX1 (HESX homeobox 1)
- HOXA11 (homeobox A11)
- IQGAP1 (IQ motif containing GTPase activating protein 1)
- JADE2 (jade family PHD finger 2)
- JMJD6 (jumonji domain containing 6, arginine demethylase and lysine hydroxylase)
- OXCT1 (3-oxoacid CoA-transferase 1)
- STAT5B (signal transducer and activator of transcription 5B)
- TJP1 (tight junction protein 1)
- TNFRSF21 (TNF receptor superfamily member 21)
- WASHC3 (WASH complex subunit 3)
- ZBED8 (zinc finger BED-type containing 8)
- ZMYM2 (zinc finger MYM-type containing 2)
